# Phenylephrine (hydrochloride)_PANC-1

Organism: Homo sapiens
Source: Harmonizome dataset Tahoe Therapeutics Tahoe 100M Perturbation Atlas
Set type: drug perturbation
Association: gene-drug perturbation associations by differential expression of gene following drug perturbation
Measurement: gene expression by RNA-seq

Phenylephrine (hydrochloride) perturbation in PANC-1 cell line (Tahoe Therapeutics)

Increased expression (100):
ERRFI1, VCL, PABPC1, ZFP36, MT2A, ZCCHC7, TXNRD1, BIRC2, FNDC3B, NPM1, ITGB1, IPO7, VMP1, ATP13A3, INTS6, AKAP13, ADAM17, ARRDC3, TRA2A, SLC38A2, CCNL1, PPP3CA, GPRC5A, EPAS1, DSCAM,
MBNL1, DGKD, HERC4, B2M, PLEKHG2, ARHGAP29, SEC14L1, GCNT2, KTN1, TMEM41B, ZSWIM6, SUPT5H, NAMPT, HIVEP2, ELOVL5, ACTR3, TIAL1, AP2B1, SMG1, DCAF13, NUP98, FKBP5, ATF6, MCL1, SPRED2,
EEF1A1, JAK1, PERP, UAP1, TSC22D2, SUCO, ETS1, ANLN, ASAP1, TBC1D8, APLP2, RNF145, CMSS1, AGO3, RPLP2, MAPK8, LRPPRC, USP15, UBA6, YWHAQ, STAT3, EIF1, SLC4A7, RABGEF1, CSNK1A1,
GIGYF2, BMP6, DDX56, FBXW7, ZFC3H1, SFTPA2, RPL37A, UGCG, MFGE8, OGA, ADGRG6, SBF2, SEC31A, WDR43, DENND4A, PICALM, MED13L, CRIM1, DNAJC5, SF3B2, TTC17, FERMT2, IMMT, PTEN, ARHGEF12

Decreased expression (100):
VIM, AKAP12, HSP90B1, KCNMA1, GAPDH, UACA, TRIO, HSPA5, RPS16, TMSB10, MAP1B, SERPINE1, MACF1, AFAP1, HSPG2, THSD4, PTMA, S100A6, ERO1A, SEMA4B, LOC112694756, SLC35F3, EHBP1, RNF220, NPAS2,
ZMYND8, MYO10, RIGI, SQSTM1, LDHA, SAMD4B, PARP14, HIVEP3, ATG7, TNS3, IGF1R, CANX, GNAS, RIN2, CD44, RPLP1, SMAD3, LMNA, PTK2, MEF2A, NHSL1, ACTG1, SCD, HMGA1, H1-0,
HNRNPU, ITGA2, PDGFB, SYNJ2, PTPRF, EEF2, ANXA2, NT5E, MYOF, HSP90AA1, FBXO27, TCF12, AHNAK, RNF213, LPP, LRRFIP1, CTSD, CADM1, EEPD1, AHNAK2, IGF2BP2, EGFR, NUCKS1, PPARG, MARCKS,
ITGA3, RPLP0, DHX32, DIAPH2, GNPDA1, DST, PLOD2, KRT19, CD109, APP, CUX1, FANK1, GRIN2A, EIF2AK2, GNB1, ICAM1, KDM5B, DDX17, TMEM123, SEPTIN7, LARP1, PRSS23, TM4SF1, UBASH3B, ARHGAP32
